# CPC019 A549 24H-BRD-K71303366-10.0

Organism: Homo sapiens
Source: Enrichr library LINCS L1000 Chem Pert
Set type: genes differentially expressed after treatment with a drug or compound
Resource: https://clue.io/

Up-regulated or higher (78):
- AAK1 (AP2 associated kinase 1)
- ACAA2 (acetyl-CoA acyltransferase 2)
- ALOX5AP (arachidonate 5-lipoxygenase activating protein)
- AP1S1 (adaptor related protein complex 1 subunit sigma 1)
- AP3S2 (adaptor related protein complex 3 subunit sigma 2)
- APBA1 (amyloid beta precursor protein binding family A member 1)
- APLNR (apelin receptor)
- APLP1 (amyloid beta precursor like protein 1)
- APOE (apolipoprotein E)
- APOOL (apolipoprotein O like)
- ARHGAP11A (Rho GTPase activating protein 11A)
- ARTN (artemin)
- ASMTL (acetylserotonin O-methyltransferase like)
- ATP6V0A1 (ATPase H+ transporting V0 subunit a1)
- ATXN2L (ataxin 2 like)
- BMP3 (bone morphogenetic protein 3)
- BRD3OS (BRD3 opposite strand)
- BTF3P11 (basic transcription factor 3 pseudogene 11)
- CARD8 (caspase recruitment domain family member 8)
- CEP68 (centrosomal protein 68)
- CEP76 (centrosomal protein 76)
- CLU (clusterin)
- CNPPD1 (cyclin Pas1/PHO80 domain containing 1)
- COCH (cochlin)
- COLGALT2 (collagen beta(1-O)galactosyltransferase 2)
- COPS8 (COP9 signalosome subunit 8)
- DCAF6 (DDB1 and CUL4 associated factor 6)
- DTX2 (deltex E3 ubiquitin ligase 2)
- DYRK2 (dual specificity tyrosine phosphorylation regulated kinase 2)
- ECPAS (Ecm29 proteasome adaptor and scaffold)
- ENSA (endosulfine alpha)
- ENTPD4 (ectonucleoside triphosphate diphosphohydrolase 4)
- ESYT1 (extended synaptotagmin 1)
- ETAA1 (ETAA1 activator of ATR kinase)
- FRZB (frizzled related protein)
- GABBR1 (gamma-aminobutyric acid type B receptor subunit 1)
- GCLC (glutamate-cysteine ligase catalytic subunit)
- HEMK1 (HemK methyltransferase 1, mitochondrial release factors N(5)-glutamine)
- HLTF (helicase like transcription factor)
- HNRNPA3 (heterogeneous nuclear ribonucleoprotein A3)
- HUNK (hormonally up-regulated Neu-associated kinase)
- HUS1 (HUS1 checkpoint clamp component)
- ID4 (inhibitor of DNA binding 4)
- IGF1R (insulin like growth factor 1 receptor)
- IGHM (immunoglobulin heavy constant mu)
- IL12A (interleukin 12A)
- IL16 (interleukin 16)
- IL22RA1 (interleukin 22 receptor subunit alpha 1)
- INTS9 (integrator complex subunit 9)
- ITPR1 (inositol 1,4,5-trisphosphate receptor type 1)
- JAG2 (jagged canonical Notch ligand 2)
- JUN (Jun proto-oncogene, AP-1 transcription factor subunit)
- KIAA0319L (KIAA0319 like)
- KLHL26 (kelch like family member 26)
- KRT31 (keratin 31)
- LAMP2 (lysosome associated membrane protein 2)
- LASP1 (LIM and SH3 protein 1)
- LEPR (leptin receptor)
- LGR4 (leucine rich repeat containing G protein-coupled receptor 4)
- LIMK2 (LIM domain kinase 2)
- MARS1 (methionyl-tRNA synthetase 1)
- MBNL2 (muscleblind like splicing regulator 2)
- ME2 (malic enzyme 2)
- MEST (mesoderm specific transcript)
- MIA2 (MIA SH3 domain ER export factor 2)
- MSX1 (msh homeobox 1)
- NAV2 (neuron navigator 2)
- NOP14-AS1 (NOP14 antisense RNA 1)
- NR3C1 (nuclear receptor subfamily 3 group C member 1)
- NTRK2 (neurotrophic receptor tyrosine kinase 2)
- P2RY2 (purinergic receptor P2Y2)
- PKP3 (plakophilin 3)
- PRR14 (proline rich 14)
- RELB (RELB proto-oncogene, NF-kB subunit)
- SND1-IT1 (SND1 intronic transcript 1)
- SYTL2 (synaptotagmin like 2)
- TANC2 (tetratricopeptide repeat, ankyrin repeat and coiled-coil containing 2)
- TMEM38B (transmembrane protein 38B)

Down-regulated or lower (36):
HHEX, RFX5, TUBB6, CASP10, CALCOCO1, GDI2, EBP, MVB12B, DDX49, SLC35F2, CASP2, GNPDA1, ASGR1, IFNA2, CDC45, OR7C1, PODNL1, DDX60, BID, SYK, B3GALT1, EHD1, KCTD5, PLEKHM1, TOP2A,
USP14, FMO2, GFI1B, PRR15L, TOR1A, FKBP1A, CD4, RSU1, RPP38, LOXL1, RHOV
